# CPC014 MCF7 24H-s1014-10.0

Organism: Homo sapiens
Source: Enrichr library LINCS L1000 Chem Pert
Set type: genes differentially expressed after treatment with a drug or compound
Resource: https://clue.io/

Up-regulated or higher (119):
- ACAA2 (acetyl-CoA acyltransferase 2)
- ADAM17 (ADAM metallopeptidase domain 17)
- ADCY9 (adenylate cyclase 9)
- ADD3 (adducin 3)
- ADGRE5 (adhesion G protein-coupled receptor E5)
- ADGRG1 (adhesion G protein-coupled receptor G1)
- ADH5 (alcohol dehydrogenase 5 (class III), chi polypeptide)
- AK2 (adenylate kinase 2)
- ALG8 (ALG8 alpha-1,3-glucosyltransferase)
- ALMS1 (ALMS1 centrosome and basal body associated protein)
- ALOX5AP (arachidonate 5-lipoxygenase activating protein)
- APMAP (adipocyte plasma membrane associated protein)
- ARF6 (ARF GTPase 6)
- ARMC6 (armadillo repeat containing 6)
- ATP2B1 (ATPase plasma membrane Ca2+ transporting 1)
- ATXN2L (ataxin 2 like)
- BATF (basic leucine zipper ATF-like transcription factor)
- BTN3A2 (butyrophilin subfamily 3 member A2)
- CBFA2T2 (CBFA2/RUNX1 partner transcriptional co-repressor 2)
- CDC14B (cell division cycle 14B)
- CDK10 (cyclin dependent kinase 10)
- CEP164 (centrosomal protein 164)
- CEP68 (centrosomal protein 68)
- CFAP68 (cilia and flagella associated protein 68)
- CLCN7 (Cl-/H+ antiporter 7)
- CLN5 (CLN5 lysosomal BMP synthase)
- CLN8 (CLN8 transmembrane ER and ERGIC protein)
- CLU (clusterin)
- CNOT6 (CCR4-NOT transcription complex subunit 6)
- CNPPD1 (cyclin Pas1/PHO80 domain containing 1)
- COMMD8 (COMM domain containing 8)
- COPS7B (COP9 signalosome subunit 7B)
- COPS8 (COP9 signalosome subunit 8)
- COPZ1 (coat protein complex I subunit zeta 1)
- CRIPT (CXXC repeat containing interactor of PDZ3 domain)
- CTNNA1 (catenin alpha 1)
- CYP51A1 (cytochrome P450 family 51 subfamily A member 1)
- DDB2 (damage specific DNA binding protein 2)
- DICER1 (dicer 1, ribonuclease III)
- DLGAP4 (DLG associated protein 4)
- DSG2 (desmoglein 2)
- DST (dystonin)
- DTX2 (deltex E3 ubiquitin ligase 2)
- DUSP22 (dual specificity phosphatase 22)
- EAF2 (ELL associated factor 2)
- EDA (ectodysplasin A)
- ENSA (endosulfine alpha)
- EP400 (E1A binding protein p400)
- ERLIN1 (ER lipid raft associated 1)
- ETF1 (eukaryotic translation termination factor 1)
- ETV2 (ETS variant transcription factor 2)
- FZR1 (fizzy and cell division cycle 20 related 1)
- GGA2 (golgi associated, gamma adaptin ear containing, ARF binding protein 2)
- GHR (growth hormone receptor)
- GYS1 (glycogen synthase 1)
- H2BC8 (H2B clustered histone 8)
- HEBP1 (heme binding protein 1)
- HLF (HLF transcription factor, PAR bZIP family member)
- HLTF (helicase like transcription factor)
- HSF4 (heat shock transcription factor 4)
- HSPA1L (heat shock protein family A (Hsp70) member 1 like)
- HSPH1 (heat shock protein family H (Hsp110) member 1)
- HTR3A (5-hydroxytryptamine receptor 3A)
- HTR5A (5-hydroxytryptamine receptor 5A)
- IDS (iduronate 2-sulfatase)
- IFNGR1 (interferon gamma receptor 1)
- IFT81 (intraflagellar transport 81)
- IL16 (interleukin 16)
- IL17RC (interleukin 17 receptor C)
- INVS (inversin)
- ITGA8 (integrin subunit alpha 8)
- L1CAM (L1 cell adhesion molecule)
- LDLRAP1 (low density lipoprotein receptor adaptor protein 1)
- LILRA2 (leukocyte immunoglobulin like receptor A2)
- LMO4 (LIM domain only 4)
- LOC145678
- MAB21L1 (mab-21 like 1)
- MELK (maternal embryonic leucine zipper kinase)
- MIA2 (MIA SH3 domain ER export factor 2)
- MOCS2 (molybdenum cofactor synthesis 2)
- MSX1 (msh homeobox 1)
- NAXD (NAD(P)HX dehydratase)
- NOP14-AS1 (NOP14 antisense RNA 1)
- NOX4 (NADPH oxidase 4)
- NPAS1 (neuronal PAS domain protein 1)
- NPTN (neuroplastin)
- NR0B2 (nuclear receptor subfamily 0 group B member 2)
- NR4A3 (nuclear receptor subfamily 4 group A member 3)
- OPRM1 (opioid receptor mu 1)
- PKLR (pyruvate kinase L/R)
- PLPBP (pyridoxal phosphate binding protein)
- PPP1R14B (protein phosphatase 1 regulatory inhibitor subunit 14B)
- PPP1R17 (protein phosphatase 1 regulatory subunit 17)
- PROS1 (protein S)
- PRPF18 (pre-mRNA processing factor 18)
- PRPSAP2 (phosphoribosyl pyrophosphate synthetase associated protein 2)
- PRR14 (proline rich 14)
- PWP1 (PWP1 homolog, endonuclein)
- PXMP2 (peroxisomal membrane protein 2)
- RNF34 (ring finger protein 34)
- RPA1 (replication protein A1)
- RREB1 (ras responsive element binding protein 1)
- RTN3 (reticulon 3)
- SYNRG (synergin gamma)
- TADA3 (transcriptional adaptor 3)
- TALDO1 (transaldolase 1)
- TANC2 (tetratricopeptide repeat, ankyrin repeat and coiled-coil containing 2)
- TNFAIP8 (TNF alpha induced protein 8)
- UBQLN2 (ubiquilin 2)
- XK (X-linked Kx blood group antigen, Kell and VPS13A binding protein)
- ZNF783 (zinc finger protein 783)
- ZNF79 (zinc finger protein 79)
- ZNHIT2 (zinc finger HIT-type containing 2)
- ZNHIT3 (zinc finger HIT-type containing 3)
- ZNHIT6 (zinc finger HIT-type containing 6)
- ZWILCH (zwilch kinetochore protein)
- ZWINT (ZW10 interacting kinetochore protein)
- ZXDB (zinc finger X-linked duplicated B)
- ZXDC (ZXD family zinc finger C)

Down-regulated or lower (61):
- ABHD5 (abhydrolase domain containing 5, lysophosphatidic acid acyltransferase)
- ACRV1 (acrosomal vesicle protein 1)
- ACTG1 (actin gamma 1)
- ADAM5 (ADAM metallopeptidase domain 5 (pseudogene))
- ADH5 (alcohol dehydrogenase 5 (class III), chi polypeptide)
- AKR1C1 (aldo-keto reductase family 1 member C1)
- ALDH6A1 (aldehyde dehydrogenase 6 family member A1)
- ALOX12 (arachidonate 12-lipoxygenase, 12S type)
- ANKRD36BP2 (ankyrin repeat domain 36B pseudogene 2)
- ANXA11 (annexin A11)
- APC2 (APC regulator of Wnt signaling pathway 2)
- APOL5 (apolipoprotein L5)
- ATP2B4 (ATPase plasma membrane Ca2+ transporting 4)
- ATP6V1D (ATPase H+ transporting V1 subunit D)
- BABAM2 (BRISC and BRCA1 A complex member 2)
- BCAT1 (branched chain amino acid transaminase 1)
- BCLAF1 (BCL2 associated transcription factor 1)
- BZW1 (basic leucine zipper and W2 domains 1)
- C2 (complement C2)
- C2CD5 (C2 calcium dependent domain containing 5)
- CAPNS1 (calpain small subunit 1)
- CAPRIN1 (cell cycle associated protein 1)
- CDH1 (cadherin 1)
- CDX1 (caudal type homeobox 1)
- CGGBP1 (CGG triplet repeat binding protein 1)
- CHI3L1 (chitinase 3 like 1)
- CISD1 (CDGSH iron sulfur domain 1)
- CROCC (ciliary rootlet coiled-coil, rootletin)
- CTRL (chymotrypsin like)
- DEGS1 (delta 4-desaturase, sphingolipid 1)
- DHX9 (DExH-box helicase 9)
- DNAJC4 (DnaJ heat shock protein family (Hsp40) member C4)
- DOK2 (docking protein 2)
- DUSP3 (dual specificity phosphatase 3)
- DVL2 (dishevelled segment polarity protein 2)
- EIF4EBP1 (eukaryotic translation initiation factor 4E binding protein 1)
- EPB41L1 (erythrocyte membrane protein band 4.1 like 1)
- FBXW7 (F-box and WD repeat domain containing 7)
- FEZ2 (fasciculation and elongation protein zeta 2)
- FKBP4 (FKBP prolyl isomerase 4)
- FOLH1 (folate hydrolase 1)
- GATA3 (GATA binding protein 3)
- GNB1L (G protein subunit beta 1 like)
- GNG11 (G protein subunit gamma 11)
- HAND2 (heart and neural crest derivatives expressed 2)
- HEMK1 (HemK methyltransferase 1, mitochondrial release factors N(5)-glutamine)
- HLA-DRA (major histocompatibility complex, class II, DR alpha)
- IL1R1 (interleukin 1 receptor type 1)
- LEPR (leptin receptor)
- MYL9 (myosin light chain 9)
- NMT1 (N-myristoyltransferase 1)
- PHC1 (polyhomeotic homolog 1)
- PLK1 (polo like kinase 1)
- PVRIG (PVR related immunoglobulin domain containing)
- RAB11FIP2 (RAB11 family interacting protein 2)
- SINHCAF (SIN3-HDAC complex associated factor)
- STAT5B (signal transducer and activator of transcription 5B)
- STX4 (syntaxin 4)
- TXNL4B (thioredoxin like 4B)
- WNT6 (Wnt family member 6)
- ZNF862 (zinc finger protein 862)
